Organism: Homo sapiens
Source: Enrichr library LINCS L1000 Chem Pert
Set type: genes differentially expressed after treatment with a drug or compound
Resource: https://clue.io/

Up-regulated or higher (82):
- AAK1 (AP2 associated kinase 1)
- ACD (ACD shelterin complex subunit and telomerase recruitment factor)
- ADCY1 (adenylate cyclase 1)
- ADRA1A (adrenoceptor alpha 1A)
- AKR7A3 (aldo-keto reductase family 7 member A3)
- APMAP (adipocyte plasma membrane associated protein)
- ARIH2 (ariadne RBR E3 ubiquitin protein ligase 2)
- ATXN2L (ataxin 2 like)
- CCL5 (C-C motif chemokine ligand 5)
- CCND2 (cyclin D2)
- CDC14B (cell division cycle 14B)
- CSF2RA (colony stimulating factor 2 receptor subunit alpha)
- CSK (C-terminal Src kinase)
- CXCR4 (C-X-C motif chemokine receptor 4)
- DBP (D-box binding PAR bZIP transcription factor)
- DKK3 (dickkopf Wnt signaling pathway inhibitor 3)
- DNMT1 (DNA methyltransferase 1)
- DNTTIP2 (deoxynucleotidyltransferase terminal interacting protein 2)
- EI24 (EI24 autophagy associated transmembrane protein)
- EIF4B (eukaryotic translation initiation factor 4B)
- ENTREP3 (endosomal transmembrane epsin interactor 3)
- ESR1 (estrogen receptor 1)
- GRIK1 (glutamate ionotropic receptor kainate type subunit 1)
- HAVCR1 (hepatitis A virus cellular receptor 1)
- HLA-DRA (major histocompatibility complex, class II, DR alpha)
- HUNK (hormonally up-regulated Neu-associated kinase)
- HUS1 (HUS1 checkpoint clamp component)
- ID4 (inhibitor of DNA binding 4)
- IDH3G (isocitrate dehydrogenase (NAD(+)) 3 non-catalytic subunit gamma)
- IFI44L (interferon induced protein 44 like)
- IGHM (immunoglobulin heavy constant mu)
- IL13RA1 (interleukin 13 receptor subunit alpha 1)
- IL16 (interleukin 16)
- INO80B (INO80 complex subunit B)
- IPPK (inositol-pentakisphosphate 2-kinase)
- ISOC1 (isochorismatase domain containing 1)
- ITGA4 (integrin subunit alpha 4)
- ITPR1 (inositol 1,4,5-trisphosphate receptor type 1)
- KATNA1 (katanin catalytic subunit A1)
- KCNA2 (potassium voltage-gated channel subfamily A member 2)
- KCNQ2 (potassium voltage-gated channel subfamily Q member 2)
- KDM3A (lysine demethylase 3A)
- KDM4A (lysine demethylase 4A)
- KDM5B (lysine demethylase 5B)
- KHDRBS1 (KH RNA binding domain containing, signal transduction associated 1)
- KHDRBS2 (KH RNA binding domain containing, signal transduction associated 2)
- KLHL27 (kelch like family member 27)
- KRAS (KRas proto-oncogene, GTPase)
- LILRB3 (leukocyte immunoglobulin like receptor B3)
- LSM14A (LSM14A mRNA processing body assembly factor)
- MARS1 (methionyl-tRNA synthetase 1)
- MPZL1 (myelin protein zero like 1)
- NPAS2 (neuronal PAS domain protein 2)
- NPRL3 (NPR3 like, GATOR1 complex subunit)
- NR4A2 (nuclear receptor subfamily 4 group A member 2)
- NRIP3 (nuclear receptor interacting protein 3)
- NRXN2 (neurexin 2)
- ODR4 (odr-4 GPCR localization factor homolog)
- P4HA2 (prolyl 4-hydroxylase subunit alpha 2)
- PGGT1B (protein geranylgeranyltransferase type I subunit beta)
- PID1 (phosphotyrosine interaction domain containing 1)
- PLA2G2E (phospholipase A2 group IIE)
- PTMA (prothymosin alpha)
- RRAGA (Ras related GTP binding A)
- RTN3 (reticulon 3)
- SFRP1 (secreted frizzled related protein 1)
- SOS2 (SOS Ras/Rho guanine nucleotide exchange factor 2)
- STX1A (syntaxin 1A)
- TAF4 (TATA-box binding protein associated factor 4)
- TAF6 (TATA-box binding protein associated factor 6)
- TAX1BP1 (Tax1 binding protein 1)
- TBC1D1 (TBC1 domain family member 1)
- TCP10L (t-complex 10 like)
- TG (thyroglobulin)
- TLL2 (tolloid like 2)
- TM4SF1 (transmembrane 4 L six family member 1)
- TP53AIP1 (tumor protein p53 regulated apoptosis inducing protein 1)
- UBR7 (ubiquitin protein ligase E3 component n-recognin 7)
- WASHC3 (WASH complex subunit 3)
- XK (X-linked Kx blood group antigen, Kell and VPS13A binding protein)
- ZKSCAN5 (zinc finger with KRAB and SCAN domains 5)
- ZNF329 (zinc finger protein 329)

Down-regulated or lower (45):
ABCA2 ACVR2B APEH ARHGAP25 ARL3 ARRB2 ART3 ASGR2 ATXN7L1 BABAM2 CACNB1 CALCB CAPRIN1 CASP6 CCDC33 CD47 CEACAM5 CENPM CIB2 CREBBP CRYZ CYP2A7 DLEC1 DLK2 DSCR4
DYNC2LI1 FZD7 GINS1 GNL3L GPATCH8 HADH HADHB HCG4 HCG4B HEG1 HOXD11 MCM3 MISP NCK2 PRB1 PUM2 SMAD3 SPX TMEM109 ZNF91

Gene set: CPC020 HA1E 6H-BRD-K45542213-10.0
